Gene set: BRD-K14939371_-666_MCF7_24.0_h_10.0_um
Species: Homo sapiens
Database: Harmonizome dataset LINCS L1000 CMAP Signatures of Differentially Expressed Genes for Small Molecules
Set type: small molecule perturbation
Association: gene-small molecule associations by differential expression of gene following small molecule perturbation
Measurement: gene expression by L1000 assay

Increased expression (88):
1060P11.3 ACTG2 AGTR1 ALCAM ALDH1A3 AMFR AREG ASAP2 CAMK2N1 CAV1 CAV2 CCN2 CD36 CDC42 CDH1 CHI3L1 CRIM1 CSRP1 CTSZ CX3CR1 DKK1 DSP EHF ERBB3 FEZ2
FLNA FOSL1 FTH1 GADD45A GASK1B GPATCH8 GPM6B GSN H1-2 H2AC6 H2BC12 H2BC12L H2BC21 H2BC4 H2BC5 H2BC6 H2BC7 H2BC8 H2BC9 H3C10 HMGCS2 HMOX1 HOMER1 IGKC ITGA6
LAMP3 MARCKS MICAL2 MKNK2 MYH11 MYLK NDRG1 NRP1 NT5E PAWR PECAM1 PLN PODXL POLR2I PRKAR2B PRKCQ PYCARD RARRES1 RPL38 RPS11 S100A7 S100P STEAP1 STK39 TAGLN
TCL1A TFAP2B TGFBR2 TOX3 TPM1 TRD TUBB2A TUBB2B TXNRD1 UBE3B WDR7 ZNF91 ZYX

Decreased expression (63):
- PRC1 (protein regulator of cytokinesis 1)
- CDK1 (cyclin dependent kinase 1)
- PAM (peptidylglycine alpha-amidating monooxygenase)
- NHERF1 (NHERF family PDZ scaffold protein 1)
- PPIF (peptidylprolyl isomerase F)
- FMO3 (flavin containing dimethylaniline monoxygenase 3)
- POLE2 (DNA polymerase epsilon 2, accessory subunit)
- CPS1 (carbamoyl-phosphate synthase 1)
- CISH (cytokine inducible SH2 containing protein)
- DCK (deoxycytidine kinase)
- CD55 (CD55 molecule (Cromer blood group))
- SORD (sorbitol dehydrogenase)
- DRC9 (dynein regulatory complex subunit 9)
- NCK1 (NCK adaptor protein 1)
- PLAGL1 (PLAG1 like zinc finger 1)
- SPDEF (SAM pointed domain containing ETS transcription factor)
- GRIA2 (glutamate ionotropic receptor AMPA type subunit 2)
- CENPU (centromere protein U)
- TMED10 (transmembrane p24 trafficking protein 10)
- MFAP4 (microfibril associated protein 4)
- TPD52L1 (TPD52 like 1)
- TFPI2 (tissue factor pathway inhibitor 2)
- PSPH (phosphoserine phosphatase)
- TCN1 (transcobalamin 1)
- FIS1 (fission, mitochondrial 1)
- SYNGR2 (synaptogyrin 2)
- FOLR1 (folate receptor alpha)
- TM4SF1 (transmembrane 4 L six family member 1)
- XBP1 (X-box binding protein 1)
- REG1A (regenerating family member 1 alpha)
- ADIRF (adipogenesis regulatory factor)
- FEN1 (flap structure-specific endonuclease 1)
- ATF1 (activating transcription factor 1)
- MSLN (mesothelin)
- RAD51AP1 (RAD51 associated protein 1)
- DTL (denticleless E3 ubiquitin protein ligase adapter)
- MAD2L1 (mitotic arrest deficient 2 like 1)
- CDCA4 (cell division cycle associated 4)
- MUC1 (mucin 1, cell surface associated)
- CTSE (cathepsin E)
- SLCO4A1 (solute carrier organic anion transporter family member 4A1)
- TRIP6 (thyroid hormone receptor interactor 6)
- ESR1 (estrogen receptor 1)
- EGFL6 (EGF like domain multiple 6)
- PLTP (phospholipid transfer protein)
- DLK1 (delta like non-canonical Notch ligand 1)
- UBE2C (ubiquitin conjugating enzyme E2 C)
- IGSF3 (immunoglobulin superfamily member 3)
- REG3A (regenerating family member 3 alpha)
- MCM10 (minichromosome maintenance 10 replication initiation factor)
- TOP2A (DNA topoisomerase II alpha)
- ARMCX6 (armadillo repeat containing X-linked 6)
- GGT1 (gamma-glutamyltransferase 1)
- TACSTD2 (tumor associated calcium signal transducer 2)
- CD44 (CD44 molecule (IN blood group))
- CHEK2 (checkpoint kinase 2)
- UCP2 (uncoupling protein 2)
- CD58 (CD58 molecule)
- MELK (maternal embryonic leucine zipper kinase)
- NME4 (NME/NM23 nucleoside diphosphate kinase 4)
- PLEKHA5 (pleckstrin homology domain containing A5)
- H1-0 (H1.0 linker histone)
- GSPT2 (G1 to S phase transition 2)
